Gene set: MAGI2-AS3-ASO_G0234456_04-DEGs
Species: Homo sapiens
Database: Enrichr library FANTOM6 lncRNA KD DEGs
Set type: genes differentially expressed after knockdown, knockout, mutation or overexpression of the named gene
Resource: https://fantom.gsc.riken.jp/6/

Up-regulated or higher (7):
RPL23AP74 CPA4 RNVU1-22 PIK3R3 REEP2 KRTAP2-3 RPL23P8

Down-regulated or lower (29):
- EGFR (epidermal growth factor receptor)
- PLOD2 (procollagen-lysine,2-oxoglutarate 5-dioxygenase 2)
- TAF9B (TATA-box binding protein associated factor 9b)
- OIP5 (Opa interacting protein 5)
- ELK3 (ETS transcription factor ELK3)
- PRUNE2 (prune homolog 2 with BCH domain)
- LYPLA1 (lysophospholipase 1)
- TGFBR1 (transforming growth factor beta receptor 1)
- ACP1 (acid phosphatase 1)
- SARNP (SAP domain containing ribonucleoprotein)
- LMO7 (LIM domain 7)
- EVI5 (ecotropic viral integration site 5)
- CD109 (CD109 molecule)
- NEK6 (NIMA related kinase 6)
- ATM (ATM serine/threonine kinase)
- CARM1 (coactivator associated arginine methyltransferase 1)
- HOOK3 (hook microtubule tethering protein 3)
- MAGI2-AS3 (MAGI2 antisense RNA 3)
- TOM1L2 (target of myb1 like 2 membrane trafficking protein)
- ELOVL2 (ELOVL fatty acid elongase 2)
- SKIC8 (SKI8 subunit of superkiller complex)
- ATP6V1B2 (ATPase H+ transporting V1 subunit B2)
- SUPT20H (SPT20 homolog, SAGA complex component)
- RC3H1 (ring finger and CCCH-type domains 1)
- FHL2 (four and a half LIM domains 2)
- AASDHPPT (aminoadipate-semialdehyde dehydrogenase-phosphopantetheinyl transferase)
- DNAJC13 (DnaJ heat shock protein family (Hsp40) member C13)
- C5orf34 (chromosome 5 open reading frame 34)
- TRMT11 (tRNA methyltransferase 11)
